Experiment: KLF15 KO MOUSE GSE53231 CREEDSID GENE 446 UP
Species: Mus musculus (genes given as human orthologs)
Database: ChEA3 benchmark signatures
Content: genes that go up after a single transcription factor is knocked out, knocked down or overexpressed (GEO study)

Genes (254):
ADAM9, ADAMTS1, AKAP12, ALDH1A2, ALOX5AP, AMPD3, ANKRD10, ANKRD13C, ANP32B, APEX1, ARF6, ARPC2, ATF3, AZIN1, BAG1, BCL3, BCR, BTG1, CAPG, CASP4, CASP8AP2, CAV3, CCL17, CCL2, CCL7,
CCN2, CD14, CD24, CD44, CD52, CD53, CH25H, CHD6, CKS1B, CLEC4D, CLEC7A, CMTM6, CORO1A, CPEB2, CRELD2, CSF2RBP1, CSTB, CTPS1, CTSS, CXCL1, CXCL14, CXCL2, CXCL5, CYB561, CYRIB,
CYTIP, DBR1, DDX21, DDX39A, DRAM1, EEF1B2, EGR1, EGR2, EIF1, EIF3I, ELL2, EMP1, EREG, EXOSC8, FAM13B, FEM1B, FHL1, FOS, FOXN2, FPR2, FSTL1, FURIN, FXYD5, GADD45A, GADD45G,
GAS5, GNL2, GNL3, GRWD1, HBEGF, HELZ2, HP, HSPA1A, HSPA1B, IAH1, ICAM1, IER2, IER3, IFITM1, IFRD1, IL33, IL6, ITGB2, KLHL2, LAPTM5, LARP4B, LCN2, LENG1, LGALS3, LILRB4,
LLPH, LRG1, LRRC8A, LST1, MAPKAPK5, MCUB, MICAL1, MID1IP1, MMP3, MNDA, MOB1B, MORF4L2, MRPL13, MRPL52, MT2A, MTARC2, MVP, MYC, MYH7, MYL7, MYO9B, NAF1, NDUFA2, NFIL3, NFKBIZ,
NIPSNAP2, NME1, NPPA, NUCB2, ODC1, OFD1, OSMR, P2RY6, PAF1, PAWR, PDE4B, PDGFA, PDGFC, PDPN, PGD, PHLDA1, PHLDB2, PLAC8, PLIN2, PLSCR1, PLSCR2, POLR2L, PPBP, PREB, PRG4,
PRMT2, PRR13, PSAT1, PTGDS, PTGIS, PTPN2, PTPRC, PTX3, RAB29, RAB6B, RAN, RASL11B, RB1, RELL1, REXO4, RGS19, RNF115, RNPC3, ROMO1, RPL14, RPL17, RPL3, RPN1, RPS21, RRAD,
RRAS2, RRP12, RRP15, RWDD1, S100A10, S100A4, S100A6, S100A8, S100A9, SAA3P, SAT1, SCGB3A1, SDC4, SEC11C, SERPINE1, SERTAD1, SKAP2, SLC15A3, SLC2A1, SLC38A2, SLC39A1, SNHG1, SNHG5, SNHG6, SNHG8,
SNORD47, SNRNP40, SNRPA1, SNRPE, SNX17, SOCS3, SPCS3, SPEG, SPP1, SPTLC2, STBD1, SYT12, TBC1D24, TDG, TFPI2, TGFB2, TGFBI, THBS1, THBS4, TIMP1, TKT, TLR1, TMBIM1, TMED9, TMEM51,
TMX1, TNC, TNFAIP6, TNNT1, TOR2A, TRUB2, TSTD2, TTC13, TUBA1A, TUBA1B, TUBA1C, TUBB2A, TUBB2B, TUBB6, TYROBP, UAP1, UBA2, UBE2R2, UCK2, UGDH, USP53, VASN, VEGFD, VPS37C, WDR75,
WSB1, XIRP1, YWHAZ, ZCCHC7
